Organism: Homo sapiens
Source: Harmonizome dataset Tahoe Therapeutics Tahoe 100M Perturbation Atlas
Set type: drug perturbation
Association: gene-drug perturbation associations by differential expression of gene following drug perturbation
Measurement: gene expression by RNA-seq

Increased expression (100):
AKAP12 IGFBP3 KCNMA1 AHNAK HSPA5 HSP90B1 SERPINE1 ABCA1 CANX TRIO DST SPTBN1 P4HB TPM4 SLC39A11 LOXL2 FNIP1 MDM2 DLG1 PODXL NAV2 TTC3 ZEB1 GOLGA4 CDH13
ANKIB1 ZBTB20 ARHGEF10 BHLHE40 GFPT1 HERC4 SOD2 FBXL7 COL5A2 INSIG1 ADAMTS6 SEPTIN9 SQSTM1 MMP12 ARL15 MYADM MYH9 EGFR HUWE1 HSP90AB1 GBE1 APP TPM3 NBEAL1 COL8A1
RND3 COL5A1 MRPS6 GULP1 SLC5A3 COPA MBNL2 USP34 MYOF FLNB FAM219A HDLBP IQGAP1 RABGEF1 LOX TAOK1 ZFP36L1 ZCCHC7 OGA UBC MSN FBN1 CHD9 GOLGB1 BIRC6
IGFN1 CALR AFF4 PDIA6 ETS1 DSPP BNIP3L TNIP1 OPTN PDIA3 LDHA VEGFA IARS1 CYLD AKT3 MAP1B KDM4B SPAG9 NCOR2 HDAC9 AFF3 APBB2 SBF2 MAP4 CDC42BPA

Decreased expression (100):
MT2A, GAPDH, TMSB10, S100A10, DCBLD2, SPARC, IFITM3, HSP90AA1, HLA-B, CD44, PLAT, MT1X, SAMD9, IFITM1, TPT1, ANXA2, RPL35A, IFIT3, IFI6, RPL23, ISG15, HLA-C, RPLP2, PRSS23, B2M,
RPL12, RPL35, RPS24, RPL28, IFIH1, RIGI, NUCKS1, IFIT2, LGALS1, RPS8, RPLP1, RPS19, PSMA7, TUBB4B, FAM162A, DIRAS3, RPL36, DYNLT1, ATP5F1E, KCNQ5, COXFA4, MX2, TFPI, RRM2, GLIS3,
S100A11, RPL9, EXT1, SEPTIN7, H3-3B, DKK1, RPS21, RPS15, SLC38A1, HMGB1, RPL34, TMEM158, RPS14, SPDL1, IER3, SH3BGRL3, SMC4, DIAPH3, NHS, THBS2, ID1, RPS5, OASL, NPR2, RHOBTB3,
RPL19, RPL37, RPS11, COX4I1, UQCRB, MYL12B, RPL31, HIF1A, OSMR, RPS20, HSPB1, PMP22, RPL30, RPS12, CALM2, UQCRQ, IFI27, RPS13, S100A6, HELZ2, S100A9, H2AC6, RPL27, RPS27, RPL11

Gene set: Cloxacillin (sodium)_A-172
Cloxacillin (sodium) perturbation in A-172 cell line (Tahoe Therapeutics)
